SLC4A7
Homo sapiens, CM4AI KOLF21J CRISPRi Gene Perturbation Atlas, Harmonizome

Up-regulated genes (246):
ADAP1, ADGRF5, ADH6, ADRB3, AGT, ALOX12B, ANKK1, ANXA1, APOB, APOE, AQP2, AQP4, ASB5, ATCAY, ATOSB, BCL2L15, BDKRB2, BPIFC, BRICD5, BRINP3, C17orf114, C22orf31, C5AR1, C6orf118, C8orf90,
CACNA1S, CAPS, CASP4, CCDC27, CCDC38, CCR3, CD276, CD300A, CD68, CFAP141, CFAP45, CFAP97D2, CIBAR2, CLCNKB, CLEC4A, CLEC4G, COX5B, COXFA4L3, CPA2, CPLX4, CTDNEP1, CYP2E1, CYP2S1, DCAF8L2, DHX36,
DMWD, DNAH2, DNAJB13, DNAJC28, ELSPBP1, EOMES, EPHA10, EPM2A, EPS8L2, ERCC2, ERVFRD-1, EXTL1, FAHD1, FAM187B, FAM20C, FCER1G, FIG4, FOXA1, G6PC1, GARIN6, GBP1, GDF7, GJB5, GMNC, GNG8,
GOLGA8R, GPR12, GPR55, GPR68, GPRC5D, GRHL3, GRIN1, GTF2A1L, H2BC6, HBA2, HEATR9, HES5, HLA-DPA1, HLF, HPX, HSPA1L, ID1, IDNK, IL1A, INSL6, ITGA11, JAG1, JAML, KCNK7, KCNK9,
KCNN4, KCNRG, KCNV1, KIF3A, KLHL6, KRT17, KY, LCP2, LKAAEAR1, LMOD2, LOC124906892, LPIN1, LRRC31, LRRC61, LRRC63, LYN, MAB21L1, MAP1LC3C, MEIS1, MGAT4B, MMP13, MT1A, MUCL3, MYADML2, MYBPHL,
NAALADL2, NAPSA, NDUFB4, NEK2, NEU4, NLRP1, NLRP3, NLRP5, NLRP7, NOS2, NUTM1, OPRL1, OR2A25, OR2AG1, OR4D1, OR52A5, OR56A3, OR56A4, ORC4, OTOS, OXT, PABPC1L2B, PATE3, PAX6, PCARE,
PCDHGA11, PCDHGA7, PCDHGB2, PCDHGC5, PGR, PHOSPHO1, PHOX2A, PI16, PIPOX, PIWIL3, PLA2G4B, PLA2G4E, PLSCR5, PROX2, PRR20G, PRSS33, PWWP2A, RAB36, RAD51AP2, RAMP3, RASAL3, RDH8, RFX6, RGPD5, RGR,
RHCG, RNF133, RNF183, RSPH1, S100A14, SAPCD2, SCML1, SCML4, SCRT2, SEH1L, SELPLG, SEMA6A, SH2D4B, SH3BP1, SHROOM4, SIDT1, SLC22A10, SLC22A9, SLC25A3, SLC30A4, SLC36A3, SLC39A5, SLC7A13, SMCP, SMIM38,
SP7, SPATA6L, SPDYE2B, SPINK13, SPOCK2, SPTY2D1, SSTR4, STAU2, TAL2, TAS2R46, TCF21, TECTA, TEX36, TEX53, TFAP2D, THAP10, THSD1, TLR6, TLR7, TMC2, TMEM63C, TMPRSS15, TNN, TPBGL, TPM1,
TRAPPC4, TRIM55, UBE2M, UFSP1, UGT1A8, USH1G, VSIG10L2, WEE2, WFDC10A, WFDC13, WNK4, ZC2HC1B, ZNF213, ZNF442, ZNF488, ZNF492, ZNF573, ZNF575, ZNF593OS, ZNF687, ZSCAN26
